Organism: Rattus norvegicus
Source: Enrichr library DrugMatrix
Set type: genes differentially expressed in rat or human cells and tissues after a compound
Resource: https://ntp.niehs.nih.gov/drugmatrix/

Up-regulated or higher (280):
Enc1, Rbm3, Pdp1, LOC120101643, Pdlim4, Atrnl1, G3bp2, Fmo1, Pxdn, Tagln2, Dst, Stk10, Ptgr1, Rufy1, Cryab, Fam107a, Marchf6, Vegfa, Eln, Inha, Lyve1, Psme4, Mlip, Rhoc, Ankrd13c,
Klhl41, Slu7, Ca14, Entrep1, Ndufb11, Hrc, Fam120a, Pdlim3, Cpeb4, Stat3, Irf7, Nek9, Ubl3, Pnpla2, Dsp, Popdc2, Atp5mc3, Cdc42ep4, Ppp1cb, Sesn1, Emc3, Atp5mc1, Kank1, Alkbh3, Cebpd,
Hypk, Trappc13, Snx5, Top1, Fbln2, Ubr4, Hbs1l, Tmem252, Mrps28, Immt, Wsb2, Pgm5, Arid2, Fmnl3, Mfap5, Rere, Hmgn3, Plcd1, Mrps35, Dennd5a, Cdk11bl1, Glod5, Resf1, Sulf2, Spsb1,
Bzw2, Atp5f1c, Aopep, Pfdn1, Tmem126a, Tcp11l2, Ifrd1, Atf3, Myl3, Mdh2, Mrpl16, Lypla1, Cnn3, Cdkn1a, Mavs, Glul, Csrp3, Tubb4b, Pdk4, Cblb, Hnrnpk, Sdcbp, Psma5, Vps51, Rps8,
Pde2a, Pxmp2, Selenoh, Nlgn2, Cdv3l1, Cdh13, Timm8a1, Snw1, Cavin3, Dlat, Arl6, Ndel1, Mrpl32, Mtx2, Tspan3, Myadm, Nsmaf, Col2a1, Cxcl1, Sertad1, Hspa8, Ube2b, Cstb, Bzw1, Tgm2,
Cidea, Sdhb, Sh3bgr, Mif, C10h17orf58, Bckdhb, Slc25a4, Kcnk3, Lrrfip1, Aldh6a1, Ece1, Psme2, Ptpn11, Arl8b, Trim72, C1qbp, Anxa1, Tns1, Ttc1, Arrdc2, Mtmr2, Pyroxd2, Mfn2, Golga4, Adprhl1,
Snrnp27, Actn2, Klf9, Bfar, Mypn, Adra1b, Banf1, Fgl2, Alas2, Snx3, Rbpms, Ywhah, Adamts9, Lypla2, Acaa2, Rapgef5, Cisd1, Lmcd1, Sdhd, Larp4b, Lmod2, Ppp1r3c, LOC690109, Cox14, Clybl,
Son, Plekha1, Col4a5, Ctnnal1, Hmox1, Mgp, Hipk1, Cipc, Ndufa5, Uqcrh, Anp32e, Plcg1, Ivns1abp, Ldhal1, Rnf19a, Inhbe, Flna, Baiap2, Plat, Ctla2a, Gadd45a, Uba2, Mrps7, Babam2, Park7,
Ppp2cb, Ddit4l, Ppfibp1, Sult1a1, Mrpl28, Cd74, Fam111a, Cib1, Tcp1, Fhl1, Shb, Timm10, Arf4, Lgals3bp, Myh9, Nap1l4, Purb, RT1-DMb, Hnrnpm, Psmd3, Cxcl11, Txn1, Prph, RGD1309362, Mfn1,
Get4, Hprt1, Rtn4, Xirp1, Ptgis, Col6a3, Adsl, Tmem147, Fkbp5, Spry1, Adamts1, Dab2ip, Vdac3, Ugdh, Fez2, Gfpt2, Cops4, Cert1, Nexn, Eif5, Prkar1a, Alpk3, Lgals3, Tsc22d1, Pabir1,
Chmp5, Trim63, Tfam, Cog2, Palm2akap2, Gfm1, Rps11, Tsc22d4, Psma4, Ccn2, Cox8b, Abra, Mrps12, Paqr6, Pts, Rhot1, Ccl2, Btg2, Pecr, Decr1, Fundc1, Ube2j2, Ndufa3, Tnfrsf12a, Dot1l,
Pdlim1, Sorbs1, Oas1k, Gpcpd1, Diaph1

Down-regulated or lower (319):
Abcb6 Acadl Acadm Ackr3 Acox1 Acsl1 Acta1 Acta2 Acyp1 Auh Akr1b1 Akt1 Amfr Apoe Apoo Aqp7 Araf Arhgdib Armc10 Asic3 Atp5f1a Atp5f1d Atp5mc2 Atp5mf Atp5pb
Atp5po Bag3 Bckdk Bmal1 Bola1 Bsg Btbd1 C13h1orf115 C17h6orf62-ps1 C1h11orf58 C20h6orf136 Calm2 Camk2n1 Casq2 Cav1 Cavin1 Cavin2 Cbx6 Ccdc80 Ccl6 Ccng1 Cd36 Cd63 Cdc42 Chchd3
Chkb Chst10 Churc1 Cisd3 Ckm Clic5 Clpp Clpx Coa5 Cops6 Copz1 Coq10a Coq3 Cox6a2 Cox7b Cpd Cpt1b Cpt2 Crat Cs Csde1 Csrp1 Ctbp1 Ctdsp1 Ctsd
Cxxc5 Cyp2e1 Dcn Ddx1 Dek Dennd2b Derl1 Dlc1 Dmac1 Doc2g Dusp8 Dynll1 Echs1 Eci3 Egln1 Egln3 Ehd4 Etf1 Fabp4 Fam89b Fech Fhl2 Fkbp1a Fmc1 Folr1
Fos Fth1 G0s2 Gja1 Got2 Gpat4 Gpx3 Gstp1 Guk1 Gypc Hadh Hadhb Herpud1 Hibadh Hikeshi Hk1 Hopx Hspa5 Hspb6 Hspb8 Hspe1 Ibsp Id3 Idh3g Ier2
Igfbp3 Igfbp5 Ing4 Irf2bpl Isca1 Itga7 Itgb1bp2 Ivd Jtb Kansl2 Kars1 Kcna2 Kcnj8 Kiaa1191 Klf4 Kmt2b Lamb2 Lamp1 Lamtor1 Lamtor2 Lamtor4 Laptm4b Lcp1 Ldhb Lhfpl6
LOC685548 Ltap1 Ltbp4 Lzts2 Macrod1 Maf1 Map2k5 Mcrip2 Miga2 Mlycd Mmp15 Mmp2 Morc3 Mrfap1 Mrpl17 Mrpl27 Mrpl42 Mrps18b Mrps5 Mrps9 Mybpc3 Mylk3 Naxe Ncln Ndufaf3
Ndufb10 Ndufb8 Nedd4 Nedd8 Nipsnap1 Nit1 Nit2 Nme2 Nnt Nop53 Nop58 Ntmt1 Nudt4 Obscn P4hb Pcbp1 Pccb Pdia3 Pdk2 Penk Pfkm Pgam1 Pgap6 Pgk1 Phldb1
Phospho1 Pkdcc Pklr Pla2g5 Plekhf1 Plk2 Pln Plpp3 Plpp7 Pnrc1 Pnrc2 Polr2i Ppp1cc Ppp1r18 Ppp2r1b Prdx2 Psmb3 Psmc2 Psme1 Ptp4a3 Pttg1ip Qki Rab11b Rack1 Rangrf
Rbm18 Rcan2 Rd3l Retsat RGD1561181 RGD1564906 Rgs4 Rgs5 Rhoa Rmnd5a Rnf7 Rnpep Rpl10 Rpl10a Rpl12 Rpl23 Rpl29 Rpl32 Rpl6 Rps10 Rps17 Rps19 Rps20 Rps3a Rps6
Rpsa Rrad RT1-Da Samm50 Scn1b Scp2 Selenof Selenop Selenow Serf2 Serping1 Sert1 Sh2b1 Slc12a7 Slc25a20 Slc25a3 Slc2a4 Slc38a2 Sln Slpi Smad5 Smpd1 Smtn Snn Snrpel1
Sod1 Sox4 Sparc Spink8 Spop Sptbn1 Src St3gal6 Stard7 Stx4 Suclg1 Tbca Tfrc Tle5 Tmed2 Tmed4 Tmem134 Tmem222 Tmem82 Tmpo Tnfsf12 Tnni3 Tnni3k Tpd52l1 Tpm1
Tpm4 Tprg1l Tpt1 Trim28 Trim35 Tsen34 Tuba1b Txndc15 Txnip Ube2g2 Ubqln4 Ugp2 Uqcrc2 Vegfb Vps25 Xab2 Ybx1 Ypel3 Zfp330

Gene set: Racepinephrine-0.77 mg/kg in Saline-Rat-Heart-3d
